Organism: Mus musculus
Source: Enrichr library SysMyo Muscle Gene Sets
Set type: genes differentially expressed in disease samples or models against controls
Resource: http://sys-myo.rhcloud.com/

Up-regulated or higher (162):
Thbs4 Cmtm6 Adcy7 Lcp1 Nbeal1 Eea1 Tmem123 Fubp3 Gas2l3 Xpot Synpo2l Vps26c Npat Cltc Ctsk Il13ra1 H3f3b Ankrd1 Tbca Ccdc88a Rrs1 Spg21 Klhl41 Lman1l Rcn1
Son Rb1 Ms4a6d Lipo1 Zc2hc1a Gba1 Larp4 Ciao2a Ctla2a Slamf9 Zfp677 Naf1 Slc31a1 Lrp11 Rbm25 Snx10 Vapa Gtf3c3 Zfp280c Cnot6 Ran Cnn3 Casp8ap2 Snap23 Tmem45a
Ythdc1 Fam174a Arb2a Tnpo1 Cfl2 Ddx3x Ero1a Cd68 Lpxn Prkaa1 Pwwp3b ADSS Tgfb2 Ptges3 Tor1aip2 Gnai3 Met Spcs3 Basp1 Gk Alox5ap Ccdc68 Zcchc10 Naa50 Rap1b
Mllt11 Cstb Spp1 Ergic1 Impa1 Suz12 Mrc1 Lrif1 Eri1 Rab8b Klhl9 Zfp1006 Bmi1 Col8a1 Snx2 Prss23 Hnrnpk Bltp3b Casp12 Zdhhc21 Actr3 Fat1 Yipf4 Rab1a Hddc3
Csnk1g3 Rspry1 Tvp23b Trim41 Pes1 Dnajc10 Zfp110 Cdkl5 Pde12 Magoh Bcas2 Gask1b Tmco1 Rap2c Akr1c14 Enpp1 Cdc50a Pip4p2 Ik Socs5 Actl6a Nppb Mcub Snx14 Dynlt3
C3ar1 Ptbp3 Chil3 Gpx8 Rp2 Zfp160 Pno1 Ppic Rfx7 Lpp Usp34 Timp1 Rgs19 Tmem168 Ap4e1 Fhl1 Dkc1 Fn1 Capg Gtpbp4 Fndc3b Sh3bgrl Tram1 Acbd5 Aida
Snx6 Wdr75 Eed Faim Cklf Tnc Psip1 Cstf2t Mcm5 Sumf1 Gna13 Smim15

Gene set: MGS1505 Murine wildtype left ventricle 3d pressure overload v basal GSE24489
Study: GSE24489
